Organism: Homo sapiens
Source: CM4AI KOLF21J CRISPRi Gene Perturbation Atlas, Harmonizome

Up-regulated genes (212):
ABCB11, ACTL10, AGXT2, ALX4, ANKRD40CL, ANXA8, ARL14EPL, ARL5C, ART1, ASIC2, ATP6V1G2, BLMH, C15orf62, C19orf73, C1orf185, C1RL, C7orf57, CALHM3, CAPZB, CARNS1, CASQ1, CCR1, CCR7, CD27, CD52,
CDCP1, CDH17, CDK5, CDKL1, CFAP184, CFAP206, CFHR3, CHRNA6, CHST5, CLEC16A, CLEC5A, CNNM2, COL20A1, CPB1, CREB3L3, CRYBA1, CST11, CYP3A5, CYTH2, DEFA5, DERPC, DIP2A, DMP1, DNAJA3, DYRK2,
EMCN, EMILIN1, EMX2, FABP12, FGFBP2, FGR, FKBP1C, FRK, FSCN2, GABRA4, GAD2, GANAB, GARRE1, GATA6, GGT6, GJD4, GLYAT, GP1BA, GPATCH11, GPN2, GPR85, GPRC5A, GPX6, GRINA, GTF2A1L,
GUCY1A1, H2BC3, HES7, HMGB4, HORMAD1, HORMAD2, HPS5, HTT, ICAM5, IHO1, IL1RN, IL2, IL5, KCNA6, KCNIP3, KCNK3, KIF4B, LAMB4, LGALS14, LKAAEAR1, LOC124900467, LOXL4, LRRC10B, LRRC72, LRRD1,
LTA, LYZ, MDFIC2, MEFV, MLC1, MRPL9, MRPS34, MS4A3, MS4A4E, MUSTN1, MYL10, NCLN, NDST4, NEK6, NLRC3, NMUR2, NPIPA9, NUDT18, NUP107, NWD1, NXF3, NXPE2, OLIG1, OR10A3, OR1L8,
OR6X1, P2RX6, PCDHAC2, PCDHB7, PDC, PENK, PIGB, PIPOX, PITPNM1, PLK2, POU4F1, PPBP, PPP3R1, PRICKLE4, PRLHR, PRM1, PROB1, PSIP1, PTGER2, PTGIR, PTPRU, RAI2, RAX, RDH16, REELD1,
RFPL2, RGS8, RHAG, ROBO3, SCARA5, SCN3A, SETD1A, SETSIP, SEZ6L2, SFTA2, SFTPD, SGSM2, SHCBP1L, SIGLEC16, SIGLEC7, SLC12A3, SLC5A9, SLC7A9, SMIM22, SOX4, SP6, SPATA31F3, SPATA31G1, SPDYE4, SPI1,
SPINT3, SPMIP9, SRD5A2, SRPK3, SSTR1, STIP1, STKLD1, STUB1, TANC2, TAS2R19, TBCCD1, TCIRG1, TDO2, THSD8, TIGD3, TM9SF3, TMEM119, TMEM132A, TMEM196, TMEM203, TMEM213, TPPP2, TRPV3, TSPAN19, UGT2B4,
VAV1, VAX2, VSX2, XYLB, ZAN, ZAR1, ZBTB2, ZC3H11B, ZNF207, ZNF236, ZNF648, ZNF705D

Silenced gene: FAM135A
